Organism: Homo sapiens
Source: Harmonizome dataset CMAP Signatures of Differentially Expressed Genes for Small Molecules
Set type: small molecule perturbation
Association: gene-small molecule associations by differential expression of gene following small molecule perturbation
Measurement: gene expression by microarray

Increased expression (100):
PTPRE, SLC17A5, DHCR7, SOX9, LIF, VEGFA, INSIG1, PARD3, UAP1L1, CDO1, RAB3D, LSS, HMGCR, PPP3R1, S100A11, DDIT4, CCZ1B, SCD, ARHGAP1, ATF7IP, KITLG, MSMO1, APOM, ZNF37BP, BNIP3L,
WIPI1, C11orf16, KLF6, BHLHE40, CCNG2, PLPP3, KLHL25, MVK, SLC1A4, PSPH, HERPUD1, MYL4, EGR1, DUSP4, SEC23A, ALOX15, ETV5, JUNB, ZNF492, EGR3, CEMIP, INHBE, LDLR, WDR59, PMAIP1,
ITGA6, DTNA, TSC22D3, BCL2L11, SLC7A2, HLA-DMA, RABGAP1, MCOLN1, PHLDA1, VLDLR, SQLE, CREB3, MAFF, ST3GAL5, DDIT3, TPP1, LPIN1, TNFRSF21, PLCB3, KLHL24, ECE1, GFPT1, MVD, MAGEH1, SLC7A11,
TMC6, YTHDC2, KLF9, ESRRA, ZFPL1, PIM1, SLC7A1, TCP11L1, ELL, CARTPT, GNG7, ARL1, IDI1, LMAN1, FUT4, CCDC68, AREG, HMGCS1, ENTPD7, PLA2G3, CHAC1, NUPR1, ADM, FAM114A1, KRT15

Decreased expression (99):
ABCC6 ACTL8 ACTR3B AGPAT3 ALOX12P2 ANKRD36 ARID3A ATG16L1 BACE1 BFSP1 BICRA C14orf93 CALCOCO1 CEP72 CERK CGREF1 CISH CLSPN CNP DTX4 ECHDC3 EHMT1 ERMAP EVPL FASTKD5
FLT4 FPGS GNA12 GNB1L H2AC11 H2AC14 H2AJ H2BC11 H2BC4 HERC6 HGSNAT HIRA HSPA2 IGFBP6 IL17RB KAT2A KCNMB4 KDM5C LETM1 LOC730101 LRP5 LYRM9 MAFB MBOAT2 MNS1
MRPL52 MTNAP1 MUM1 MYL5 NACC2 NSD1 PDLIM2 PEX26 PITX2 PLEKHO1 POLR1HASP PPP1R3C PROCR PRPH PRR15L PYCR3 QSER1 RIBC2 RNF126P1 RPGR S100A4 SCUBE2 SESN1 SLC47A1 SPATA2L
SREK1IP1 STAG3L1 SULT2B1 SUN2 TEDC2 TIMM50 TRABD TRAIP TRIM25 TUT1 TWSG1 UQCC1 USP5 WDR4 WDR76 XK ZCCHC2 ZCWPW1 ZNF205 ZNF219 ZNF652 ZNF675 ZNF696 ZSCAN9

Gene list: monensin-3443
